# TP63 KD HUMAN GSE20286 CREEDSID GENE 2453 UP

Organism: Homo sapiens
Source: ChEA3 benchmark signatures
Content: genes that go up after a single transcription factor is knocked out, knocked down or overexpressed (GEO study)

Genes (334):
ALDH5A1, ABCD3, H2BC21, YOD1, C3, DICER1, DEPTOR, MTSS1, SLC39A7, PIK3R1, BAG1, CLEC2B, RCOR3, NECAP1, NCK1, DDX17, UFL1, CSTF2T, HOXA5, LONP2, ARID5B, SLC35E2A, GAREM1, H2BC5, AZGP1,
RARRES1, FGFR3, CLIP1, C1S, TAF15, PIAS1, ATG2B, REV3L, H2BC4, ADGRL2, SERPINA3, HOMER1, CD164, OLFM4, ANP32E, KRT1, ANKRD46, CDKN2AIP, XIST, SSBP2, IMPA2, SKAP2, CITED2, BTG1, TRPS1,
GBP2, GOLGA6L5P, PI3, F2R, PELI1, LCN2, CDKN1C, FNBP1L, SELENOP, MUC16, ATP2B1, TNFAIP8, PNISR, CXCR4, CXADR, DLD, CTSZ, TFRC, KRT10, AKR1C3, S100A9, PCTP, IRX5, GOLGA8B, CLK4,
AQP3, PCDH9, SLC6A14, MAP3K5, ZBTB16, ETNK2, HLTF, SCML1, NAB1, NAA15, WASHC4, HMGCR, MIR22HG, DMXL1, CFI, NFE2L2, MAFB, TCN1, AGO2, KCTD9, EMC2, LPAR6, BACH1, NAMPT, SNN,
ELL3, DCAF16, USP13, BTBD1, ARL5A, UGCG, CACNA2D3, ARMCX5, LTF, PDGFD, GCLC, NPM3, CLPX, PPL, CA9, SLC38A1, CALB1, ADD3, LXN, RAB11FIP1, MED1, SCNN1B, LYPD3, TRAK2, ZNF750,
SLC25A12, DPP8, MGP, MME, FAT2, KCNB1, FKBP10, AP1S1, C1R, IFI44L, ALDH3B2, PDHX, E2F3, TIA1, MMP7, TBC1D12, CLK1, H1-2, TDG, ID2, SCP2, YPEL5, TMEM59, KRT13, PCSK1,
RANBP6, ZNF91, GHR, GLUL, H2BC12, NSF, FLRT3, HSD11B2, CDKN1B, TPD52L1, FBXO3, SLC35A1, TMEM168, MUC1, NEBL, SOD2, GDPD3, PALMD, DSC3, ATP6V1B1, CHN1, VPS54, IFNGR1, CYP39A1, RTP4,
DCN, SACM1L, DSG3, MARCO, OTUD3, GCC2, PSMD6, SGK1, LBR, RNF38, TM4SF1, DCP2, FERMT2, TAF5, LRPPRC, DNAJB14, KRT4, WNT5A, PDCD4, AGL, GAS1, H2BC8, EXOC5, H3C10, PDZK1IP1,
PPWD1, H2AC6, YTHDF3, H2AC19, CSTA, CRABP2, FABP5, PROS1, ZNF292, ABCA12, DSC2, ZBTB11, EGFL6, SPTSSA, JMJD1C, ACSL1, FZD3, PBX1, TMEM45A, CBR4, MAOA, NEK7, BIRC3, TXNRD1, SRD5A1,
MAGT1, KLF5, ANK3, PGRMC2, KRT16, AKR1B10, SLC17A5, MAPK6, CYP1B1, KRT23, COPS5, ZNF770, AGPAT5, PTBP2, HIPK2, SS18L1, DENND1B, SPRR1A, CCN5, PIP5K1A, HOOK1, GPNMB, VAV3, MARCHF8, GOLGA8H,
BBOX1, CAPN7, SULT2B1, RIDA, H2BC6, KDM3A, DECR1, DPYD, ETFDH, VSNL1, EPM2AIP1, DSP, MAP4K3, CFB, S100A8, KMT5B, CA12, KIF1B, LMNB1, SERPINA5, CXCL2, APP, TTC3, KLK7, SAA2,
ABHD5, UBA5, SCGB1A1, PHIP, SECISBP2L, S100A7, CYP4B1, ANKRD36B, SEMA3C, OXR1, ZNF226, TNS3, RNF11, SERINC1, MFSD1, EHF, AHCTF1, OSTM1, THUMPD1, H2BC12L, CPOX, FOS, SACS, RGPD8, GSTA4,
GLYR1, CA2, GTF2B, ERBIN, CEBPD, ZNF12, SERPINB3, MRS2, ARAP2, SDCBP, ZFYVE16, SERPINB4, PDE4B, FOXO1, SLK, SLC5A3, TGFBR3, AKR1C2, PCMTD2, BNIP3L, BCL6, H2BC9, CHI3L2, KRT15, THBD,
PUM2, SERTAD2, CPE, PEG10, TCF4, LOX, NUP58, IL1R1, ZNF395
